Organism: Homo sapiens
Source: Enrichr library RNAseq Automatic GEO Signatures Human
Set type: genes differentially expressed between conditions of a GEO RNA-seq study

Up-regulated or higher (250):
RALGAPA2, FST, RNF144B, CTSS, IRAK3, GCH1, STAT1, TRIM69, AGRN, RP11-472I20.5, TRIM22, NOTCH4, SMG1P3, TAPBP, CARINH, TDRD7, DTX3L, IRF1, CADM3, PATL1, OAS2, SMG1P7, CLDN1, CXCL10, PILRB,
NCOA7, LY6E, TNFSF18, GBP3, IFIT1, IFIH1, TRIM25, HCG4P5, CXCL11, IL18R1, RASEF, GOLGA8A, CASP1, IRF9, SUGP2, TRIM21, LAMP3, N4BP1, ABCA6, FGF2, SCN8A, TRIM14, GMPR, FRK, SAT1,
RP11-958N24.1, MAB21L3, IFIT3, NID2, NPIPB5, APOL6, AP000769.1, IFI44, PNPT1, CXCL1, CTC1, SPOCD1, EPSTI1, ZC3H12C, DDX60, APOL3, HERC5, C1R, IFITM1, FGF5, RP11-1212A22.1, LGALS9, CIMAP1B, SMG1P1, WARS1,
CSF1, IFITM3, MAPK8IP3, IL6, APOL2, TAP2, RP11-274B21.1, TRIM34, MRC2, CXCL2, CYP3A5, IRS2, ICAM1, UNC93B1, PKD1P6, KIAA1328, SP100, WASH5P, RAPGEF5, IFI44L, RASGRP3, FAM111A, SLC25A28, NMI, TNFSF10,
PDXDC2P, CCDC57, GBP4, DSP, PPM1K, KYNU, DLL4, AC009950.1, IL7R, MYO15B, TLDC2, C1S, TMEM45A, SHFL, DENND3, DDIT3, PARP12, IFIT5, PSMB8, THEMIS2, ERN1, TENT5A, RIGI, HELZ2, TRANK1,
SPRY1, IFNB1, NPIPB4, RAPGEF3, ISG15, OAS1, STAT2, NPIPA1, ABCA1, SLC15A3, PARP14, UBE2L6, HLA-B, RP11-231C14.4, USP18, QRICH2, SAMD9L, IRF7, TYMP, PALD1, BIRC3, MOB3C, SP110, MAP2, ADAMTSL3,
GBP1, TBC1D8B, HERC6, IFIT2, GSDMD, IL4I1, NRCAM, ADAMTS9, PARP9, PAPPA, TRIM56, CX3CL1, UBA7, VCAM1, LAP3, IFI27, OAS3, RP11-693N9.2, IFI6, DIPK2B, ZBTB16, TAP1, SZT2, MX1, MOV10,
EIF2AK2, PML, PDZD2, JADE2, TLR3, SOD2, PHF11, SAMHD1, RBCK1, MPV17L, LIPA, CFB, MX2, ANKRD36, NT5E, DDX60L, CXCL8, XAF1, HLA-F, OSMR, TMEM140, PREX2, SELE, TRIM38, PGM5P2,
CNKSR3, ADAMTSL4, CMTR1, IFI35, RSAD2, RNF213, BST2, DNAH1, SAMD9, PLEKHA4, RIPK2, TMEM182, ADAR, TNFAIP2, GOLGA8B, RASGRF2, NLRC5, CFLAR, HLA-C, PARP10, FAM167A, SORBS2, HES7, TNFAIP3, PAPLN,
TTLL3, BRCA2, APOL1, ATP9B, ITGA1, KCNT2, PSMB9, RTP4, DHX58, FUS, IL33R, CMPK2, ADAM32, ZCCHC2, ISG20, CCL20, MFSD12, B2M, GVINP1, ZC3HAV1, TNFAIP6, PLSCR1, HDAC9, LENG8, KPNA5

Down-regulated or lower (250):
PDZD8, FAM168B, GABARAP, ZDHHC20, MN1, TMA7, TMSB10, NEDD8, H4C11, GPAM, RGS5, TOMM6, DNASE1L1, RPL24, H4C2, CD276, GYG1, COX6C, CXADR, KRT18, UQCRB, CREBL2, H4C6, SF3A3, HHIP,
TSPAN6, TXN, YWHAZ, ENC1, RPL38, EEF2, PLAU, C11orf98, PRPF18, DNAJC3, MGAT5, PDIA3, RNASE1, MRPS27, SNRPD2, RPL6, PPA2, STAG3L4, NDUFB9, SEMA3D, SLBP, GEMIN5, CCDC85A, ZNF428, H4C16,
RPL12, NES, EEF1G, CALM1, FKBP7, SERBP1, RFLNB, NDUFA5, PPP1R14B, RTF2, DIXDC1, CAPN2, PLXNA4, TP53I3, CBX5, NAP1L1, EIF1, C19orf53, IMPDH2, HSPBP1, SPARC, HACD3, RAB3B, TNFSF4, PQBP1,
BZW2, LTBP2, LIMS1, BTF3, PTDSS1, MT-CO1, H4C3, OLA1, ATRAID, BLVRA, MT-ND5, TNFRSF10D, PRICKLE1, KTN1, JPT1, RAB11A, PTPRG, EIF3H, TCEAL8, PLK2, LRRC75A, ACVR1, RPS26, CAPNS1, THYN1,
SEC61G, MT-ND4, CLCN3, SPTAN1, H2BC15, MFSD1, NDUFB8, EEF1B2, DNAH8, PRXL2A, NOL7, APLN, VMA21, TPI1, H4C5, RBM3, SPOCK1, STMN1, QARS, LDHA, S100A10, VOPP1, SACS, PRMT1, MRPL9,
BMX, TRAM2, ZMAT3, NOC2L, PTGFRN, TFAM, TMEM167A, SERF1B, SLC25A3, CALM3, NUTF2, H1-2, CYP2U1, SMURF2, MRPS9, RPL10A, NRP2, EDIL3, NDUFS5, EIF3L, RPL22L1, MRPL35, UGGT1, HTRA1, RPS4X,
APEX1, FEZ1, APOLD1, ANTXR1, BNIP3L, MMP16, KIF1C, TMEM101, SARAF, TNFRSF21, PKIA, RPL36A, MT-CO3, SRP14, PEBP1, UQCRH, RSU1, EHD2, TGFB2, RPL34, EIF3E, JUND, DCBLD2, TUBA1A, RPS27A,
CDKN1A, ANKRD50, NTN4, VCAN, OAT, HMGN1, HSPE1, CERK, PARK7, LAMP1, RGS4, H4C13, H3C1, KLHL4, ZNF770, RPL7, H4C8, FZD8, FHL2, THBD, HSBP1, IGBP1, RPS23, ODC1, MYL6,
TUBA1B, SLC25A5, S100A6, PRDX1, FKBP10, EIF4B, TUFM, CETN2, FBN2, RPS25, CLPTM1L, HMGB3, METTL9, RP1-152L7.5, SUPT4H1, RPL22, AHCY, ITGA6, MAPK1IP1L, CBX1, HSP90AB1, BPNT2, GNG11, NIPSNAP1, SLC39A10,
SEC13, SEMA3A, RPL14, PIR, LYPD1, PODXL, TIGAR, EIF3D, ARHGDIB, HMOX1, RPS24, GPATCH11, ITGB4, PTPN11, BACE1, RANBP6, LTBP1, CYFIP2, TCAF1, UFC1, HS2ST1, GSTP1, KIT, TM9SF3, SOX4

Gene list: Dual Orientia Tsutsugamushi Huvec GSE139498 1
Study: GSE139498
